STX1B
Homo sapiens, Harmonizome dataset LINCS L1000 CMAP CRISPR Knockout Consensus Signatures

syntaxin 1B. The protein encoded by this gene belongs to a family of proteins thought to play a role in the exocytosis of synaptic vesicles. Vesicle exocytosis releases vesicular contents and is important to various cellular functions. For instance, the secretion of transmitters from neurons plays an important role in synaptic transmission. After exocytosis, the membrane and proteins from the vesicle are retrieved from the plasma membrane through the process of endocytosis. Mutations in this gene have been identified as one cause of fever-associated epilepsy syndromes. A possible link between this gene and Parkinson's disease has also been suggested. [provided by RefSeq, Jan 2015] (NCBI Entrez Gene Database, 112755)

Link: https://ncbi.nlm.nih.gov/gene/112755
Set type: gene perturbation
Association: gene-gene associations by differential expression of gene A following perturbation of gene B
Measurement: gene expression by L1000 assay

Increased expression (250):
TIMM22 USP7 FST GAL RPS4Y1 LITAF NTS ADO MFAP3L IL7R PAPSS2 HTRA1 AQP3 SCGB2A2 NDRG1 RCAN1 IKZF1 MCTP1 CARMIL1 GPM6B CKAP4 VEGFA NELL2 HMGN5 BIRC3
SIX2 ARG1 CST7 GATAD2A HPGD ZNF91 TFPI2 NEFH UGCG IGFBP4 EMP3 H2BC5 PIP GSDME ZIC1 HAL STEAP3 TMEM158 COCH PTP4A2 SRD5A1 PITX3 MS4A1 FLNC AXL
CGA SLC6A8 CA12 PTK2B DNASE1L3 PHACTR1 SCGB1D2 GRWD1 VNN1 NVL CHI3L1 PTK2 LPCAT1 ZNF331 FGR LOXL2 FTH1 SLCO4C1 THY1 DDX3Y CLGN FGFR3 SOWAHC CRELD2 CLC
PRTN3 FBP1 SERPINE2 TMEM164 MMP9 SUPV3L1 WARS1 CLU BASP1 AHNAK2 STK10 KMO CTSW PTPRZ1 ABCC4 PRPS1 FKBP11 SRGN FSCN1 MAN1C1 RBM34 IGFBP6 ITPRID2 KRT14 KRR1
FXYD2 RAB8A TNNT1 NANOG TSLIG3A ARHGAP22 REX1BD FCGBP NAV3 ANK3 FSTL1 DDAH1 FAR2 KAT2B CYP1B1 P3H2 DEGS1 PSTPIP2 ATP8B1 IGFBP1 MLPH BHMT ABCG2 ODC1 VCAM1
SLC20A1 DCUN1D4 SFN CD8A DKFZP586I1420 BPI KIAA0930 TSPO RTN2 DBF4 LPAR1 CX3CR1 ANXA6 TFR2 MYBL1 P4HA1 ERAP1 SCGB2A1 H1-2 THBD IER2 DNMT3A NOTCH2NLA NPIPB3 CD52
CFD FEM1C FABP5 TUFT1 TARP NETO2 SLC75A1 IGSF6 PUF60 KDM5D TNFAIP2 PRR5 TTC38 CLCN4 TMEM160 MBL2 NES HMGB2 HOXC10 RET ARL4A LYPD3 PDZD8 SYNM AKR1B1
PLEKHA5 PIR CASP1 SLC38A4 HEATR1 RLIG1 TRMT2B PAK1IP1 LEFTY1 DDX6 CYBB DKC1 SRC S100A8 ASNS AZU1 FCGR3B MCM5 TBC1D30 MYL1 TAPBP TUBB2A HERC5 PRUNE2 DNMT3B
VWA5A FBN2 PGAP3 PRPF4 ZBTB7A STK26 ACKR3 ZNF562 FAM234B C9orf40 CEACAM8 CSRP2 CHAC1 DCLK1 DYSF KRT2 NKG7 RASIP1 FEN1 SDCBP STS OLFM1 SNU13 SAR1A TLE1
RUNX3 AQP9 ADAMTS1 EXOSC2 IFNAR1 SLC3A1 LTF PRAME KDM5A KRT5 CDC42SE1 MTCL1 OLFML2A COG7 L1TD1 POU5F1P3 NNMT DNAJC2 ZNF160 MB BEX3 GRSF1 TBXA2R CARD10 ZBTB20

Decreased expression (250):
GAPDH, GNAS, MGP, IGFBP5, FZD6, SELENOP, SCNN1A, CADM1, SPARC, ALDH1A1, H1-0, SFTPB, IARS2, EMP1, SERPINA1, RGCC, ARID4A, COL15A1, TRIM22, MTUS1, CD55, SPON1, MSLN, SPTSSA, CFI,
DCPH1, ADI1, MOB4, PDGFC, FILIP1L, CLDND1, IFT57, A2M, ESRP1, CCNG1, RAB25, MPZL2, XIC, F13A1, EGR3, PHYH, SPARCL1, KLK6, AKR1C3, SIRT3, GAB2, RAD23B, CTSB, SFRP1, LMO3,
PIGP, CDS1, HBB, DPYSL3, ZBTB35, SH3YL1, HOXC6, ARG2, SFTPA2, CCN2, PSMA3, ZDHHC11, CTSE, CMAHP, AUH, ACVR1, ABAT, GULP1, GLOD4, IGFBP2, HEBP2, DMAC2L, GREB1, PTGIS, PEG3,
MARCHF5, AKR1B10, CNIH1, CNOT8, SC5D, MOXD1, RNF130, SFRP4, COQ8A, HOXB2, B2M, TMEM230, PRDX3, CLEC2B, SDC2, AHCYL1, FUCA1, TRAM1, KRT18, CCNC, PRNP, MFAP5, SERPINA5, CHMP5, MRPL18,
AKR1C1, ALDH3A1, SRP9, CD46, AKR1C2, SFTPC, GASK1B, SIAH2, AREG, CLIC5, NEK7, TSC22D1, IRS1, PLCB1, RDH11, LEPROT, CHGB, LUM, PEX3, MNAT1, MRPS28, UNC50, ETNK1, IL1B, HOPX,
GABPB1, NEDD9, AMDHD2, CAVIN2, ORMDL2, CEBPA, TNFSF10, PGC, PGD, HSBP1, SCAMP1, MRPL33, GDE1, MARCHF7, TM4SF1, BTG2, ERG28, PLPP1, ZBTB16, SERINC5, VCAN, PCP4, GOLM1, HSPE1, REV3L,
MYH10, UBE2E3, ELK3, SELENOT, PCNA, ME2, CREBZF, ALB, LMO2, EFNA1, TMEM100, MLXIP, TM7SF2, TMPRSS4, ALDH2, LRIG1, ID2, VAPB, ACTB, TMBIM1, MICU2, TM9SF3, ARL3, RCN2, TIMM9,
ARPC3, LEF1, MRPL19, MMP11, TCTN3, TPD52L1, DYNLL1, EPCAM, NPY, SLC35A5, RBM5, TM2D1, ZNF281, LAMTOR5, RPP38, ERGIC3, TWF2, CKS2, CCNG2, NDUFV2, SDHD, PRSS8, SOBP, PRELID3B, ETS2,
BAZ2B, RGS5, RMND1, ENPP2, ARHGEF3, MERTK, RASSF2, TIA1, RBM7, CD70, APOA1, TNFSF4, SKIC8, FDX1, POLDIP2, SELENOF, OAT, SQLE, IL1R1, ECHDC1, ACAA1, ST14, CTSH, CD93, RNF144A,
NIPSNAP2, RPS6KA3, WFDC2, VAMP5, SNHG32, LAMP5, TMEM126B, DYNC1I2, CGRRF1, C11orf58, LRBA, DLAT, CASK, PSMG2, LYZ, POR, ACTR10, BPNT2, STEAP1, RBMS1, AKTIP, CSTB, SINHCAF, CLDN7, AOPEP
